# Genes Changed In Dorsal Root Ganglia Of Dox Treated FRDAkd Vs WT Mice At 20 Wk GSE98790

Organism: Homo sapiens
Source: Enrichr library HDSigDB Human 2021
Set type: gene signatures collected for Huntington's disease research
Resource: https://www.hdinhd.org/

Genes (16):
BMP7, C1QC, CNTFR, EMID1, EPAS1, GPNMB, LTO1, LYZ, MMP12, MMP2, MS4A7, P2RY14, PFKL, SNX4, STEAP4, TREM2

Study: GSE98790
